Organism: Homo sapiens
Source: Harmonizome dataset Tahoe Therapeutics Tahoe 100M Perturbation Atlas
Set type: drug perturbation
Association: gene-drug perturbation associations by differential expression of gene following drug perturbation
Measurement: gene expression by RNA-seq

Increased expression (100):
SPARC, MT2A, FTH1, TMSB10, KCNMA1, PTMA, GAPDH, CALR, SERPINE1, B2M, LOXL2, NDRG1, HLA-B, TMSB4X, FLNB, PODXL, BHLHE40, ADM, C1D, EEF2, FLNA, MYH9, AKAP12, APP, SLC25A37,
CTSB, HSP90AB1, ACTG1, HLA-C, ABCA1, NFE2L1, TNIP1, LMNA, VEGFA, SPTBN1, PLAUR, CSTB, DDIT4, VIM, HSP90AA1, POLR2A, SEPTIN9, RPL12, RPL7A, RPL23, STC1, NAV2, RPS3, UBC, SFTPA2,
RPL37A, TPT1, EIF1, SQSTM1, RPS19, SETD5, P4HB, TGFB1, FTL, P4HA1, RPS6, RPL19, OGA, PRRC2C, SRRM2, TNFRSF10B, PPP1R15A, HNRNPH1, SLC6A6, RPL35A, RPS8, YWHAZ, QSOX1, EIF4H, HLA-A,
FAM107B, FOSL1, L1CAM, SLC22A23, COL6A2, LUC7L3, TPM3, TMED9, PLEKHA4, WSB1, HSP90B1, RBM25, NCOR2, HELZ, RPL28, MNT, CDK18, SDC4, PABPC1, RPL35, COL7A1, RNMT, PPFIA4, ITPR3, PSMA7

Decreased expression (100):
ADAMTS6, LOX, IGFBP3, COL8A1, KCNQ5, HSPA5, ZC3HAV1, MAP1B, SAMD9, CDH13, DCBLD2, DST, TFPI, IFIT2, ZBTB20, CACNA2D3, RSAD2, RIGI, EGFR, SEMA5A, GLIS3, ABI3BP, AHNAK, IFIT3, FBN1,
RPS6KC1, CANX, EHBP1, FN1, MEIS2, PARP14, EFNA5, FNDC3A, VEGFC, MX2, JAZF1, RASAL2, PRSS23, EXT1, TENM3, PDE4D, ANKIB1, SH3KBP1, COL5A2, BRIP1, CDK6, RAI14, MBNL1, CUX1, FBXL7,
DCLK2, MBD5, VCL, ABL2, MAP4K4, RBMS3, COL5A1, CDK13, CYTH3, ASCC3, SLC39A11, SYT1, WARS1, IFIH1, SRPK2, HLCS, ITGA2, ZC3H11A, TNS3, MAP4, SEC31A, NEK7, IL7R, FLT1, BMPR2,
SLFN5, OASL, IFI16, PTPN14, PHLDA1, TCF12, ASH1L, MED13L, CHD9, SAMD9L, SDCCAG8, INTS6, AKT3, SLCO1B3-SLCO1B7, CEP350, SORBS2, ZSWIM6, FRMD5, CEP112, DDX60, NAV1, NF1, TAX1BP1, DKK1, VTI1A

Set: Mebendazole_A-172
Mebendazole perturbation in A-172 cell line (Tahoe Therapeutics)
